Gene set: Cimetidine
Species: Homo sapiens
Database: Enrichr library LINCS L1000 Chem Pert Consensus Sigs
Set type: genes differentially expressed after treatment with a drug or compound
Resource: https://maayanlab.cloud/sigcom-lincs/#/Download

Up-regulated or higher (246):
ABCA8, ACAT2, ACTA2, ADA2, ADD3, ADGRG2, ADGRG6, ADH5, ADIRF, ALDH5A1, ALOX5AP, AOC1, ASCL1, ATP10B, ATP1A2, AZIN1, BBOX1, C3, C7, CA12, CA2, CALM3, CALR, CCN2, CCNF,
CCT2, CD48, CD69, CDC20, CDC25A, CDC42, CDCA3, CDH1, CDH11, CDK1, CDKN1B, CDKN2C, CEACAM7, CEMIP, CFI, CHEK2, CHPT1, CLC, CLIC5, COL1A2, COL6A3, COLEC11, CRABP1, CRELD2, CSTA,
CTSG, CX3CR1, CXCL12, CYBA, CYP2J2, DCK, DCN, DDX21, DKK1, DLD, DNAJA1, DTL, E2F2, EAF2, EIF1AY, EIF5, EIF5A, ENC1, ENPP1, EXO1, FABP5, FAM107A, FBLN5, FERMT1, FEZ1,
FGFR3, FN1, FOXF1, FRZB, FUS, FXYD6, GABRP, GALNT6, GAS1, GATM, GBP1, GGH, GLDC, GLIPR1, GMDS, GMFB, GNA15, GOLT1B, GPR65, GPX2, GPX3, HBB, HBD, HGF, HILPDA,
HMGA1, HSPA1A, HSPA5, HSPA8, HTRA1, ID1, ID3, ID4, IFIT1, IFIT5, IFITM1, IFITM2, IGFBP6, IL1R1, IL20RA, IL7R, INAVA, ITM2A, ITM2C, JAM3, KCNK2, KCTD12, KDM5D, KLHDC8A, KLK10,
KLK6, KRT19, LAMP5, LAPTM5, LCN2, LEFTY1, LGALS1, LGALS3BP, LMNB1, LPAR1, LTBP1, LYZ, MAP7, MATN2, MIS18A, MMP1, MMP3, MMP9, MPO, MYBL1, NCAPD3, NDC1, NEIL3, NOX1, NUCKS1,
NXT1, OLFM4, OLFML3, OLR1, OTULINL, PAK1, PAMR1, PAPSS2, PCYOX1, PDGFD, PDGFRA, PDIA6, PECR, PEG3, PGK1, PI3, PITX1, PKP2, PLAT, PLPBP, PMP2, PNMA8A, POLE2, PPIF, PPIH,
PPP1R3C, PRDX2, PRPF4, PRR5L, PTCH1, PTGDS, PTGIS, PTN, PTX3, QPRT, RAD54B, RAN, RARRES1, RCBTB2, RCN2, RHOBTB3, RNASE6, RNASET2, S100A7, S100A8, S100A9, S100P, SCGB1D2, SCGB2A1, SCRG1,
SELENOW, SERPINA3, SERPINA5, SERPINB5, SERPINF1, SET, SFRP4, SIRT3, SKP2, SLC14A1, SLC17A1, SLC17A3, SLC27A2, SLC2A10, SLC38A2, SLC39A8, SLPI, SNRPB, SORL1, SRC, SRGN, SRSF7, SSPN, STAR, TAGLN,
TCF21, TCP1, TDP1, TF, TFDP1, TFRC, THBS1, TIMM17B, TIMP3, TMBIM6, TMEM176A, TMEM176B, TMEM38B, TMEM50B, TMPO, TOP2A, TRA2B, TSPAN8, TYROBP, UBE2C, ZFP36L2

Down-regulated or lower (239):
PLAAT3, AIM2, FGF13, SLC7A1, TMEM131, PRAME, SLC25A14, IFT57, INPPL1, ORAI3, SMC1A, ENO2, HMGCS1, SPOCK1, BCHE, GSN, ARHGAP29, PFKM, GDE1, TCF4, DNAJB2, P4HB, ATXN1, TIE1, FGB,
NTS, MYO5C, DBN1, ATOX1, WWC3, TMEM158, SLC38A10, HDHD5, SQLE, CUX1, FABP6, TGFBI, PLAAT1, CSAD, CXCL2, PAN2, PDE10A, PLTP, DCLK1, ABCC5, RUBCN, GNG12, VPS51, LOXL2, NMU,
RAB38, TLK2, USP13, MCTP1, NEFM, CIAO3, DGCR2, SYCP2, POU4F1, SRRM2, CHST1, CTNNA1, FABP4, ARG2, AKAP8L, HHEX, ITGA3, CD36, AMDHD2, LYST, GNAS, PDLIM7, AKAP12, PBXIP1, CYP46A1,
ACOT9, OGFOD3, PUF60, RALB, INPP5F, PROCR, TM7SF2, MAOA, ADAM9, MICALL1, ASPN, NCAM1, RABEP2, PCP4, G6PD, ITGB3, TNIK, COL18A1, PDP1, SLC27A3, FADS3, HMG20B, MVP, MAGEA6, SLC39A14,
SPP1, REG3A, GOLM1, GRB10, GSTA4, PI4KA, P4HTM, PTP4A3, TNFRSF21, SETBP1, TRPM4, CHIC2, LSS, ZBTB18, CD55, ITPR1, MICAL3, ALDH1A1, LRBA, ACACA, INHBB, TGM2, CDK5RAP3, DST, ECE1,
PCGF2, GOLGA8A, PLOD2, FUCA1, PLCB3, PFKL, CD163, CD40, ACSL1, GPNMB, FAM117A, COL4A5, DMPK, QPCT, NOX4, MICAL2, EFHC1, PHYH, MAGEA3, KLHL24, CSF2RB, PILRB, MFSD12, CADM1, ITGB4,
PLK2, ATP6V0E2, PHKA1, KDM3A, SORBS2, SLC25A1, CAPN2, ARPP19, PFN2, CCL18, NXN, HSPG2, POLG2, MTUS1, LIMS1, EIF4G3, APOB, SFTPB, PPL, TPTE, MAGEA12, SVIL, PALM, GNA11, HTATIP2,
F13A1, GRIA2, RBPMS, BIK, KCNS3, TAC1, PPFIA1, RND3, PDGFC, SPEN, GADD45A, PRKCH, ZMYM2, PKN1, SFXN3, FAM50A, LMO3, NRCAM, IGF2BP3, ZCCHC14, FGG, AHNAK2, CLGN, BAZ2B, INSIG2,
SNAP25, SFTPC, EFNB2, POLR1D, STK39, TRAPPC3, FOXO1, ZNF652, PXDC1, ENTPD1, CAPNS1, HCFC1R1, ARL4A, PFKP, MLPH, TRIM37, PCLO, ATP6V1D, PXN, RAMP1, RORA, MYOF, PRSS21, MRPL40, PDLIM4,
RRAGD, TMEM135, MYH9, SLC6A8, NBEA, MYO5A, CAV2, EFR3A, TLE5, PLCB1, GALNT7, MAGEC2, OSBPL10, CTTN
